# Genes Down-Regulated In HD Markers In Human Prefrontal Cortex GSE64810

Organism: Mus musculus
Source: Enrichr library HDSigDB Mouse 2021
Set type: gene signatures collected for Huntington's disease research
Resource: https://www.hdinhd.org/

Genes (1118):
Aacs, Aars2, Abca3, Abcb9, Abcc1, Abcf3, Abcg4, Abhd11, Abhd12, Abhd16b, Ablim3, Acad12, Acad9, Acap3, Acat2, Acly, Acp2, Actg1, Actn2, Actr1a, Actr1b, Acy1, Adam15, Adam19, Adam23,
Adamts13, Adap1, Adat1, Adat2, Adck1, Adgra1, Adgrb1, Adgrb2, Adgre5, Adgrl1, Adnp2, Adra1b, Agap1, Agap2, Ago1, Agpat1, Agpat3, Agpat4, Agrn, Ahnak2, Aif1l, Ak8, Akap6, Alad, Aldh1b1,
Alg12, Alpk3, Ambra1, Amer1, Amigo3, Ampd3, Anapc2, Anapc7, Angel1, Ank3, Ankmy1, Ankrd13b, Ankrd16, Ankrd24, Ankrd39, Ankrd52, Anks6, Ano8, Anxa6, Ap1b1, Ap1m1, Ap1s3, Ap2a1, Ap3d1, Apba1,
Apbb1, Apeh, Aplp1, App, Aqp11, Arel1, Arf3, Arhgap1, Arhgap22, Arhgap33, Arhgdia, Arhgef11, Arhgef18, Ark2c, Arl8a, Armcx4, Arpin, Arpp19, Arsa, Arsg, Artn, Asb1, Asb6, Ascl5, Asic1,
Asl, Asphd1, Astn2, Atf6b, Atg2a, Atp13a2, Atp2a2, Atp2b2, Atp2b3, Atp6ap1, Atp6v0a1, Atp6v0d1, Atp9a, Atp9b, Atr, Atxn7l3b, B4galt7, B9d1, Bace1, Baiap2l2, Bak1, Bcas3, Bcl2l2, Bcl7a, Bdh1,
Borcs5, Brf1, Brsk1, Bysl, C2cd2l, Cables2, Cabp7, Cacna1g, Cacna2d2, Cacnb1, Cad, Cadm4, Calm2, Calm3, Caln1, Caly, Camk2b, Camkk2, Camta2, Cand2, Cant1, Caprin2, Carm1, Carmil3, Castor2,
Cbx6, Ccar2, Ccdc148, Ccdc180, Ccdc51, Ccdc57, Ccdc71, Ccdc9b, Cckbr, Ccnb3, Ccnd2, Ccr10, Cct6b, Cd276, Cd99l2, Cdc42bpb, Cdc42ep2, Cdca8, Cdh24, Cdhr3, Cdipt, Cdk16, Cdr2l, Celsr2, Cep131,
Cep170b, Cep250, Cep72, Cfap184, Cfap263, Cfap46, Cfap61, Cfap74, Cgref1, Chchd10, Chd8, Chfr, Chid1, Chmp6, Chp1, Chrna4, Chtf18, Ciapin1, Cinp, Cited4, Clba1, Clcc1, Cln6, Cln8, Clstn3,
Cluh, Cmtr1, Cnih3, Cnnm4, Cntnap1, Cog1, Col20a1, Colgalt2, Copg1, Copg2, Cops7a, Coq4, Coq6, Coro2b, Coro7, Cox10, Cox15, Cpeb1, Cplane2, Cplx1, Cpne7, Cps1, Crip3, Crtc1, Cry2,
Csad, Csmd2, Csnk1d, Ctnnbip1, Ctsd, Cttn, Ctxn1, Cuedc1, Cx3cl1, Cyb561d1, Cyb561d2, Cyp2e1, D2hgdh, Dagla, Dapk2, Dbp, Dcaf15, Dcaf8, Dcakd, Dctn1, Ddb1, Ddhd2, Ddx19a, Ddx19b, Ddx41,
Ddx51, Decr2, Def8, Dennd6b, Depdc5, Desi1, Dgcr2, Dgkz, Dhcr24, Dhodh, Dhx35, Dhx37, Dhx57, Dip2a, Diras1, Diras2, Dis3l2, Dlk2, Dmac1, Dmwd, Dnaaf1, Dnah2, Dnah9, Dnajb5, Dnajc11,
Dnajc18, Dnajc5, Dnal4, Dnpep, Dock3, Dohh, Dolk, Dop1b, Dpp4, Dpysl2, Drc4, Dscaml1, Dtd2, Dtx4, Dus2, Dync1h1, Dync1i1, Dyrk1b, Dzank1, E2f1, Eaf1, Efcab11, Efcab6, Efhd2, Ehmt2,
Elac2, Elavl3, Elmo1, Elp2, Emc1, Emd, Eme2, Eml2, Eml6, Endov, Eno2, Eola1, Epb41l3, Ephb2, Ephb3, Epm2a, Erf, Esyt1, Evi5l, Evl, Exoc3, Exoc6b, Exoc7, Exoc8, Exog,
Extl1, Extl3, Faah, Fabp3, Fads6, Fahd2a, Faim2, Fam131a, Fam131b, Fam168a, Fam171a2, Fam174b, Fam219a, Fam241b, Fam98c, Fanca, Farp2, Farsa, Fasn, Fbf1, Fbxl12, Fbxl6, Fbxo16, Fbxo9, Fbxw9,
Fech, Fez1, Fhad1, Fhit, Ficd, Filip1, Fjx1, Fkrp, Flvcr1, Flywch2, Fnbp1, Fndc4, Fndc5, Foxk1, Foxred2, Fpgs, Frem1, Frmpd1, Frs3, Fscn1, Fus, Fut8, Fzr1, Gabarapl1, Gabbr1,
Gale, Galns, Galnt17, Galt, Gatad2b, Gatd1, Gbf1, Gdpd5, Gemin8, Gfra1, Gfus, Ggt7, Gipc1, Gjd2, Gnao1, Gng7, Gon4l, Gp6, Gpaa1, Gpatch4, Gpc2, Gpr107, Gpr173, Gpr68, Gpr85,
Gprasp1, Gprasp3, Gramd4, Grid1, Grik4, Grin1, Grk6, Grm3, Gsk3a, Gss, Gsto2, Gtf2h4, Gtf2h5, Gtpbp1, Gtpbp2, Gtpbp3, H6pd, Habp4, Hcn3, Hectd4, Herc1, Hgh1, Hgs, Hgsnat, Hic2,
Hid1, Hivep3, Hlcs, Hmcn2, Hmgcr, Hmgcs1, Hmgxb3, Hps1, Hps6, Hs3st5, Hspbp1, Htt, Hunk, Hyou1, Iba57, Ift172, Ift27, Igsf8, Il11, Il17re, Immt, Inca1, Ino80b, Inpp5e, Insm1,
Insyn1, Ints1, Ipo13, Iqsec3, Itpa, Ivd, Jmjd4, Katnb1, Kazald1, Kazn, Kcna1, Kcna7, Kcnd1, Kcnf1, Kcnh2, Kcnh3, Kcnip3, Kcnj9, Kcnq1ot1, Kctd13, Kctd17, Kdm8, Kif13b, Kif1a, Kif1b,
Kif24, Kif6, Klc2, Klf16, Klhdc4, Klhl22, Kmt2b, Krabd3, L3mbtl1, L3mbtl2, Lancl1, Larp1, Las1l, Ldb1, Ldlrad4, Leng8, Letm1, Letmd1, Lgi3, Lhpp, Lingo1, Lmbr1l, Lmf1, Lmln, Lmtk3,
Lpcat4, Lrfn2, Lrfn3, Lrrc14, Lrrc20, Lrrc24, Lrrc41, Lrrc43, Lrrc49, Lrrc4b, Lrrc73, Lrsam1, Lsm14b, Luc7l2, Ly6g5b, Ly6k, Lypd5, Man1b1, Man2a2, Man2c1, Maneal, Map1a, Map1b, Map3k11, Map3k12,
Map3k9, Map4, Map6d1, Map7d1, Mapk12, Mapk8ip1, Mapk8ip2, Mapk8ip3, Mapre3, Mapt, Mark2, Mast3, Mau2, Maz, Mblac1, Mbtps2, Mcf2l, Mcoln1, Me3, Meak7, Mecr, Med14, Med29, Mef2d, Meg3,
Men1, Mettl22, Mfn2, Mfsd12, Mgat3, Mgat4b, Mgat5, Mgrn1, Mical1, Mical3, Micall1, Mks1, Mlh1, Mlxip, Mmp15, Mnt, Mov10l1, Mpi, Mpnd, Mpo, Mpp2, Mppe1, Mpv17, Mpv17l, Mpv17l2,
Mreg, Mri1, Mrps16, Mrps18a, Msh5, Mtbp, Mtch1, Mthfr, Mthfsd, Mtmr4, Mtr, Mvd, Mvk, Myadm, Myadml2, Mycn, Myo18a, Myoz2, Naa40, Nalcn, Nanos3, Napa, Napb, Nat10, Nat8l,
Naxd, Ncaph2, Ncln, Ncor2, Ndor1, Ndrg4, Ndst1, Ndufaf3, Ndufv1, Necab3, Nefm, Nek8, Nemp2, Neu4, Nfasc, Nfatc2ip, Nfic, Nfix, Nicn1, Nipa1, Nipal3, Nipsnap1, Nit1, Nkain2, Nkd2,
Nkpd1, Nlgn2, Nmral1, Noct, Nol3, Nol4l, Nol6, Nop9, Nova2, Nphp4, Nploc4, Nr1i3, Nrip3, Nrsn2, Nrxn2, Nrxn3, Nsdhl, Nt5m, Ntng2, Nucb1, Nudcd3, Numbl, Nup155, Nup210, Nyap1,
Oaz3, Oca2, Ogdh, Ogdhl, Ogfod2, Ogfod3, Oplah, Osbp2, Osbpl5, Osgep, Otub1, Otud3, P4htm, Pacc1, Pacs1, Pacs2, Pacsin1, Padi2, Pafah1b1, Paox, Paqr4, Paqr7, Parn, Parvb, Pcbp4,
Pcdh1, Pcdhga6, Pcdhga7, Pcnx2, Pcp4l1, Pcsk7, Pcyt1b, Pcyt2, Pdcd11, Pde4a, Pdf, Pdk2, Pex11g, Pex16, Pfas, Pgap2, Pgap3, Pgp, Phf24, Phtf1, Pi4ka, Pigq, Pigs, Pigz, Pik3c2b,
Pilrb2, Pla2g5, Pla2g6, Plagl1, Plekhb2, Plekhg4, Plekhg5, Plg, Plppr1, Plppr3, Pms2, Pnkd, Pnkp, Pnpla7, Pnpo, Podxl2, Poll, Polr1a, Polr2a, Polr3c, Pomgnt1, Pop1, Porcn, Pou2f2, Ppan,
Ppard, Ppfia4, Ppm1j, Ppme1, Ppox, Ppp1r12b, Ppp1r12c, Ppp1r37, Ppp1r3e, Ppp2r1a, Ppp2r2b, Ppp2r5b, Ppp3r1, Ppp6r2, Pprc1, Prcd, Prkaca, Prkcg, Prkrip1, Prmt1, Prmt6, Prmt7, Prmt8, Proser3, Prpf40b,
Prr12, Prr36, Prrc2a, Prrc2b, Prrt3, Prrt4, Prune2, Psen2, Pskh1, Psmb2, Psmd3, Ptchd4, Ptrh1, Pwwp3a, Pxdn, Pycr2, Pygb, Qpctl, Qtrt1, R3hdm2, Rab11b, Rab11fip3, Rab36, Rab37, Rab40b,
Rab40c, Rab4b, Rabgef1, Rad54l2, Rad9a, Rai1, Ranbp17, Rap1gap, Rap1gap2, Rap1gds1, Rasgef1c, Rasgrf1, Rasl10a, Rbfa, Rbm20, Rbsn, Rccd1, Rdh13, Recql5, Reep2, Relb, Rell2, Retsat, Rexo1, Rgp1,
Rhbdd3, Rhobtb2, Rhov, Ric8a, Riiad1, Rita1, Rmdn3, Rmnd5b, Rnf10, Rnf112, Rnf121, Rnf123, Rnf157, Rnf187, Rnf207, Rnf26, Rnf31, Rnf44, Rnft2, Rnmt, Rogdi, Rph3a, Rps6ka4, Rptor, Rrp12,
Rrp7a, Rs1, Rsad2, Rtl8a, Rusc2, Rxrb, Sack1h, Samd10, Sapcd2, Sarm1, Satl1, Saxo4, Sbf1, Scamp4, Scap, Scfd2, Sclt1, Scn11a, Scn2b, Scn4b, Scpep1, Sdc3, Sdf4, Sdk2, Sec61a2,
Sema4c, Sema6b, Sema7a, Serac1, Sertad4, Sez6l2, Sf1, Sfxn2, Sgsh, Sgsm1, Sh2b1, Sh3glb2, Sh3pxd2a, Sh3rf1, Shf, Shisa4, Shisa7, Shisal1, Sidt1, Sidt2, Sigmar1, Sik3, Sin3b, Skida1, Slc16a6,
Slc1a6, Slc20a1, Slc22a17, Slc23a2, Slc24a2, Slc25a11, Slc25a13, Slc25a16, Slc25a25, Slc27a1, Slc27a4, Slc29a2, Slc2a6, Slc2a8, Slc35b2, Slc35c1, Slc35e3, Slc35e4, Slc35h1, Slc38a7, Slc39a3, Slc43a2, Slc45a1, Slc48a1, Slc4a3,
Slc66a2, Slc68a1, Slc6a17, Slc6a5, Slc7a4, Slc7a8, Slc9a1, Slc9a8, Slit3, Slitrk1, Smarca4, Smpd3, Smyd2, Smyd5, Snapc2, Snapc4, Snorc, Snx12, Snx17, Snx8, Sorcs2, Spag8, Spcs1, Specc1, Spef1,
Speg, Spg7, Spns1, Spock2, Sppl2b, Spryd3, Spsb4, Sptbn2, Srd5a1, Srd5a3, Srebf1, Srebf2, St3gal3, Stard9, Stim1, Stk25, Stkld1, Stmn3, Stoml1, Stpg1, Strada, Sumf2, Syce1, Sympk, Syndig1,
Syngap1, Syngr1, Syp, Syt12, Szt2, Tab1, Tamalin, Tango2, Tango6, Taok2, Tars2, Tasp1, Tbc1d10b, Tbc1d13, Tbc1d9b, Tbcb, Tbcd, Tbl3, Tbrg1, Tcp11l1, Tcta, Tdrkh, Tecpr1, Telo2, Tenm4,
Tesc, Tesmin, Tfap2e, Tfcp2, Thbs3, Them6, Thoc5, Tigd5, Tirap, Tlcd3a, Tln2, Tm6sf2, Tmed4, Tmeff2, Tmem120b, Tmem121, Tmem121b, Tmem134, Tmem138, Tmem141, Tmem145, Tmem163, Tmem169, Tmem175, Tmem177,
Tmem179, Tmem191, Tmem198, Tmem201, Tmem208, Tmem222, Tmem229b, Tmem234, Tmem38a, Tmem42, Tmem52b, Tmem59l, Tmem63b, Tmem63c, Tmem86a, Tmem86b, Tmem8b, Tmub2, Tnfaip2, Tnni3k, Tnpo2, Tom1l2, Top3a, Tpcn2, Tppp,
Trappc1, Trappc12, Trappc14, Trappc6a, Trim3, Trim36, Trim50, Trim62, Trim9, Trmt2a, Trmt44, Trpc4ap, Trpm2, Tsc2, Tspoap1, Tsr1, Tsr2, Ttbk1, Ttc16, Ttc21a, Ttc39a, Ttll3, Ttyh3, Tuba4a, Tubb4b,
Tubg1, Tubg2, Tubgcp4, Tubgcp6, Tulp4, Tvp23a, Tysnd1, U2af1l4, Ubap2, Ube2o, Ube2z, Ubfd1, Ubox5, Uck2, Ulk3, Unc79, Unkl, Urm1, Usb1, Usp20, Usp22, Usp35, Usp4, Usp5, Usp50,
Vac14, Vapb, Vars2, Vash1, Vav2, Vill, Vipr1, Vps11, Vps33b, Vps39, Vps53, Vstm2b, Vwa3a, Wbp2, Wdr37, Wdr4, Wdr73, Wdr77, Wdr90, Wdr91, Wdtc1, Wnk2, Wnt9a, Wwp2, Xpo6,
Xrcc1, Yeats2, Yif1a, Zbtb45, Zc3h7b, Zdhhc24, Zdhhc8, Zfp2, Zfp64, Zfr2, Zfyve27, Zfyve28, Zkscan1, Zkscan2, Zkscan3, Zkscan7, Znrd2, Zzef1

Study: GSE64810
